Set: SB-756050
Species: Homo sapiens
Database: Enrichr library LINCS L1000 Chem Pert Consensus Sigs
Set type: genes differentially expressed after treatment with a drug or compound
Resource: https://maayanlab.cloud/sigcom-lincs/#/Download

Up-regulated or higher (245):
ACOT7, ACTB, ADCY2, ADIRF, AFP, AGPAT5, AGT, AHCY, AIDA, AIMP2, AKR1C3, AKR7A2, AKR7A3, ALB, ALDH5A1, AMIGO2, ANPEP, AOC3, APEH, APEX1, APOA1, APOA2, APOB, APOC3, APOH,
AREG, ARG2, ARHGEF40, ARL6IP1, ARNT2, ASL, ASPH, ASPN, ATIC, AURKB, BCAP31, BEX1, BHLHE41, BTG3, C1QBP, CAMK2N1, CAPN2, CCK, CCNB1, CCND1, CCT2, CD200, CD320, CD40, CD99,
CDCA4, CFD, CHMP6, CHN1, CIAO3, CKS1B, COL1A2, COL6A1, CPA3, CPE, CSE1L, CTSZ, CX3CL1, CXCL10, CXCL11, CXCL9, DDAH1, DDX21, DENND5A, DEPP1, DHCR24, DHRS2, DKK1, DNAAF5, DNAJA3,
DPP4, DSP, EEF1A2, EGLN3, EIF2S2, EIF2S3, EIF5A, ENPP2, ENTPD6, ESYT1, ETFA, FASN, FBXO21, FGFR3, FGL2, FKBP4, FKBP5, FRZB, FZD5, G0S2, GATA2, GCH1, GINS1, GJA1, GLDC,
GNAS, GNB1, GREM1, GSTM3, GTF3A, HAT1, HDAC9, HEY1, HHEX, HLA-DQB1, HMGCS1, HPCAL1, HPRT1, HSP90AA1, HSP90AB1, HSPA8, HSPH1, IARS2, ICAM1, ID1, IFRD2, IL17RB, INHBB, ITGB1BP1, JPT1,
KPNA2, KRT18, KRT19, KRT8, L1CAM, LMO3, LUM, LYZ, MAGEA3, MAGEA6, MAMLD1, MDFIC, MICAL2, MPO, MRPL15, MRTO4, MTERF3, MYBL1, NELL2, NHERF1, NID1, NPTX1, NPY1R, NUP85, ODC1,
OLFM4, ORC1, PAFAH1B1, PBK, PCBP1, PCBP2, PCK1, PDIA4, PEA15, PEG3, PFKL, PFKP, PGAM1, PHLDA2, PIEZO1, PLA2G4A, PLEKHM1, PMP22, PNO1, PON2, PON3, PPIF, PPP2CB, PRDX4, PRKD3,
PSMA1, PSMA7, PSMC3, PSMF1, PTGER3, PTGES3, PTX3, RAB21, RAB31, RAC2, RALB, RANBP1, RBP4, RPN2, RRM2, RRS1, S100A10, SAMD4A, SCG2, SCML1, SCUBE2, SDC1, SDC4, SERPINA1, SHB,
SLC16A1, SLC20A1, SLC25A15, SLC25A6, SLC35E3, SLC35G2, SLC39A14, SLCO3A1, SLCO4A1, SNAI2, SNX10, SNX13, SOX9, SPP1, SPRED2, SRM, SSPN, SST, ST18, STC1, STIP1, STT3A, SUB1, TAGLN2, TENT4A,
TESK1, TFDP1, TFRC, THBS2, TLR4, TM4SF1, TMEM158, TMEM177, TNFAIP6, TSR1, TTLL12, TUBB2A, TUBG1, UBB, UBE2E3, UTP18, WT1, ZEB1, ZNF395, ZNF512B

Down-regulated or lower (248):
UGCG, ZFP36, RGS10, MAGED1, CDK14, TFF3, TLE4, MYH3, FAR2, PRKCQ, CXCL1, ARHGEF10, CA12, MB, NFAT5, NDUFA3, COA1, LCN2, SNX11, IER2, CTSD, CCL5, TOB2, ALDH1A3, TNFRSF21,
SGK1, SOSTDC1, DLD, AMACR, MYLK, ADRB2, CD81, ATF3, GTPBP8, LBH, FOSL2, PTPRD, TBC1D4, TTN, MACROD1, REST, UBXN1, PCNA, IGFBP4, TACSTD2, GALC, PILRB, TNNI2, ZCCHC8, OGG1,
CD8A, UPF3B, ERCC5, KMT5B, TCIM, UQCRH, BASP1, TNNC1, NKG7, MGLL, FXR1, OXA1L, SASH1, CAND2, TRAPPC3, HTATIP2, C1QTNF3, PFKM, TCN1, MYBPC1, OXTR, BIN1, AK1, CLCA2, LONP2,
S100A12, TPD52L1, PDLIM3, MT1X, EIF4G3, IFT20, TNNT1, ACTA1, BCL3, CYBA, ZBTB20, FAM53B, SLC2A10, MUC5B, CKM, EHF, HERC1, CDKN1A, ZMAT3, CXCL5, COBL, TRPM4, ZNF432, FRMD4B, PLK2,
KLHL24, ARMCX2, TMEM243, MEIS1, ITGB2, RDX, RABAC1, CDH3, PJA2, CRYAB, TNFSF10, ALDH3A1, ALG13, GATAD1, ALOX5AP, NME5, TSPAN1, ZNF277, LETMD1, GOLGA8H, ZMYM2, RBP1, CAPN3, CYFIP2, SLN,
COX7A1, STAB1, GRB14, CAMLG, SERPINA3, KCNJ15, CEACAM5, NR4A2, RPRD2, SH3GL3, MAN1C1, S100A8, ARID1A, MEF2C, ZNF91, CHRNA1, ABCG1, KLF10, ABCC5, FOS, WFDC2, NFATC3, UPK1B, CDC14B, PTPN2,
STK38, NDUFB1, SLC44A4, EPHB2, PDLIM5, IFITM1, HCLS1, TRIP6, E2F2, IGFBP6, SYNE1, TARP, HMG20B, TMEM168, NAMPT, MYOZ2, CSTA, TPM2, AGO3, IFITM2, RESF1, SEMA4D, ZNF106, FXYD3, MBP,
ASRGL1, POLR2J, DMPK, DAPK1, RSRP1, CLK4, NYNRIN, LTF, BRD2, MYO6, FUCA1, CMTM6, CD14, CALML4, IFRD1, TNFAIP3, SCEL, NMRK1, ZFP36L1, RGS2, NR3C1, SERPINH1, ARHGAP26, MSRB2, UCHL1,
KLHL41, FOSB, CCDC170, SIK1, KIF5B, MYL1, ATF7IP, JUNB, KLK11, ANXA3, PLPP2, ABCA1, DES, BCL11B, CD163, HSPA2, CHD9, MED13L, NOL8, SERPINB2, ACTC1, RARRES1, HSPA1A, ENO3, ALDH1A1,
ZNF274, GRAMD2B, GSTP1, ADGRL2, CSRP2, TPPP3, AKAP9, EFNB2, GSTA4, ACTG2, EYA2, PYROXD1, PLTP, YPEL5, MLF1, ARG1, ARMCX6, TNNI1, BTG1, CLEC11A, VLDLR, DNAJB2, SLPI
